Organism: Homo sapiens
Source: Harmonizome dataset Carcinogenome Chemical Perturbation Carcinogenicity Signatures
Set type: small molecule perturbation
Association: gene-small molecule perturbation associations by differential expression of gene following small molecule perturbation
Measurement: gene expression by L1000 assay

Increased expression (57):
KLHL9 DYRK3 MAPKAPK5 PIK3CA SPAG4 GRB10 ACAA1 CCNF MECR ZMIZ1 MKNK1 DDR1 MEST SCARB1 PKIG WDR7 FZD7 LTF MSRA PLEKHJ1 FAM193B CNPY3 EZH2 NAMPT WDR41
LRRC37A3 C4A ALDH3A2 TCTN1 C8A EMID1 SATB1 PPP1R13L TSEN2 UBA3 DUSP14 ITGB8 BAHD1 SRD5A1 CERT1 H2BC12 PMVK STOML1 RALA BAAT MPDU1 PRKCQ FGF17 HPGDS CLDN4
ZNF571 FASTK CDADC1 DCUN1D2 HSD17B8 HPR ABCB11

Decreased expression (57):
- HSPA8 (heat shock protein family A (Hsp70) member 8)
- DUSP11 (dual specificity phosphatase 11)
- CDK4 (cyclin dependent kinase 4)
- TIMP1 (TIMP metallopeptidase inhibitor 1)
- HSPA1A (heat shock protein family A (Hsp70) member 1A)
- PPP2R3C (protein phosphatase 2 regulatory subunit B''gamma)
- TATDN2 (TatD DNase domain containing 2)
- ATIC (5-aminoimidazole-4-carboxamide ribonucleotide formyltransferase/IMP cyclohydrolase)
- EI24 (EI24 autophagy associated transmembrane protein)
- NOSIP (nitric oxide synthase interacting protein)
- VAT1 (vesicle amine transport 1)
- ARCN1 (archain 1 coat protein complex I subunit delta)
- ATP6V0B (ATPase H+ transporting V0 subunit b)
- CCT4 (chaperonin containing TCP1 subunit 4)
- TM9SF2 (transmembrane 9 superfamily member 2)
- FAU (FAU ubiquitin like and ribosomal protein S30 fusion)
- VPS54 (VPS54 subunit of GARP complex)
- PCBP1 (poly(rC) binding protein 1)
- TOR1A (torsin family 1 member A)
- XPNPEP1 (X-prolyl aminopeptidase 1)
- TP53RK (TP53 regulating kinase)
- OGN (osteoglycin)
- IARS2 (isoleucyl-tRNA synthetase 2, mitochondrial)
- UBE2C (ubiquitin conjugating enzyme E2 C)
- CCNH (cyclin H)
- STT3A (STT3 oligosaccharyltransferase complex catalytic subunit A)
- SLC25A5 (solute carrier family 25 member 5)
- UBQLN2 (ubiquilin 2)
- USP11 (ubiquitin specific peptidase 11)
- GPC3 (glypican 3)
- AHSA1 (activator of HSP90 ATPase activity 1)
- PSMA5 (proteasome 20S subunit alpha 5)
- ASRGL1 (asparaginase and isoaspartyl peptidase 1)
- NUP93 (nucleoporin 93)
- EIF3CL (eukaryotic translation initiation factor 3 subunit C like)
- RPS5 (ribosomal protein S5)
- EIF3G (eukaryotic translation initiation factor 3 subunit G)
- PSMG1 (proteasome assembly chaperone 1)
- INTS3 (integrator complex subunit 3)
- OXA1L (OXA1L mitochondrial inner membrane insertase)
- BAG3 (BAG cochaperone 3)
- ALCAM (activated leukocyte cell adhesion molecule)
- SEC61A1 (SEC61 translocon subunit alpha 1)
- NDUFB4 (NADH:ubiquinone oxidoreductase subunit B4)
- RPN1 (ribophorin I)
- PSMD6 (proteasome 26S subunit, non-ATPase 6)
- RPL8 (ribosomal protein L8)
- GORASP2 (golgi reassembly stacking protein 2)
- H3-3A (H3.3 histone A)
- MAP4K4 (mitogen-activated protein kinase kinase kinase kinase 4)
- DNAJB6 (DnaJ heat shock protein family (Hsp40) member B6)
- HSP90AA1 (heat shock protein 90 alpha family class A member 1)
- CAP1 (cyclase associated actin cytoskeleton regulatory protein 1)
- SAMM50 (SAMM50 sorting and assembly machinery component)
- CDKN1B (cyclin dependent kinase inhibitor 1B)
- GMPS (guanosine monophosphate synthase)
- TRIP12 (thyroid hormone receptor interactor 12)

Gene set: CRCGN016_MCF10A.TP53.M_24H:P17
n-nitrososarcosine 32.64 um perturbation at 24 h in MCF10A.TP53.M (Carcinogenome)
